Organism: Homo sapiens
Source: CM4AI KOLF21J CRISPRi Gene Perturbation Atlas, Harmonizome

Up-regulated genes (211):
FGL1, CRYBB3, FIGLA, COMP, TMEM151A, SPATA22, NXPE1, SHISAL2A, INSRR, CRYBB2, FOXI2, GDA, KYAT3, ADGRF5, TMCC3, DDTL, CYP4F22, WIPF3, NPBWR1, TEX13C, GPBP1L1, RSPH14, COX6A2, FBXL8, TMC7,
SMIM43, PRR12, TMPRSS11F, CLIP2, MS4A4A, MGP, SCAMP3, ZCCHC12, ZNF304, LGR5, IL17B, HTR2A, TBCA, NOTUM, DRC5, OR2AG2, C15orf62, ART4, GALNS, OTOP3, CD68, RGPD1, TSNAXIP1, C22orf42, OR13A1,
CLEC1A, ESPNL, ACSL6, ZNF354B, SLC19A3, BTNL2, PCDHB10, PCDHGA4, RAB44, ZNF705D, CNDP2, MPO, FAIM2, ZACN, EFCAB12, KCNMB1, ZNF587, PECAM1, OR52N4, C16orf78, MAG, ODAPH, AKR1D1, HIC1, AMBP,
NYAP2, LTF, TBC1D3I, WDFY4, DUXB, ALG10B, ALOX5AP, SAMD9, FAM240A, GNRH2, GP1BB, ABHD16B, CFAP97D2, UTP11, SPAG8, ZC3H12D, KCNJ9, GH2, SCEL, VEZT, MEPE, GCNT3, OR5A1, ESAM, ALDH1B1,
SERTM2, NT5DC4, ARHGEF33, LOXL2, C5AR2, VPREB3, MAP10, ABCA13, ELANE, CCR8, UGT1A8, MC5R, LMOD2, CEBPZOS, FCGR2B, MRAP2, MAP3K7CL, RTP3, C6, TTC22, MLN, MS4A7, MYOM2, LRRC56, DDIT3,
CIROP, TGM1, TNF, HES3, TRPV3, DPRX, TMEM248, NVL, ADORA3, OR14A2, PCDHA7, ZNF318, RNF183, LOC124902436, C3orf80, CFAP206, SLITRK1, PRAF2, SLC6A12, SPAG6, KCNC2, RCSD1, CATSPER3, RCOR3, OR2A25,
FOSL1, DNAL4, GPR55, CEP295NL, CPEB4, ZNF835, POLR3F, PSMB9, EPHB4, HYAL4, FBXO47, NR2F1, CELA2A, FAM216B, OR52P1, PLA2G5, TNFSF15, CNR2, GAD1, FOXN4, NMUR2, C8orf90, LY6K, WFDC10A, ZNF892,
OR11G2, KCNJ16, P2RX3, FAM86B2, LBX2, ASB6, CRX, RAPGEF6, TEKT1, NPPA, OR5H2, SPINT4, THAP7, P2RY13, LOC124905976, UBXN10, CCNJL, GDF6, TNMD, FAM9B, PRSS55, RPL3L, AKAIN1, OR10A2, OR6P1,
ITK, LILRB5, OIT3, ALAS2, CCDC87, AGT, LRRC74A, TSPAN19, FLT3LG, SLC26A1, LCT

Silenced gene: FUOM
